Set: Nr1i3 hNR1I3 KI (in mNR1I3-/- background) mouse GSE40120 sample 3069
Species: Mus musculus
Database: Enrichr library Gene Perturbations from GEO
Study: GSE40120
Set type: genes differentially expressed after knockdown, knockout, mutation or overexpression of the named gene
Resource: http://www.ncbi.nlm.nih.gov/geo/

Up-regulated or higher (310):
Hsp90b1, Elovl5, Dnajc3, Igfbp1, Lrg1, E430024C06RIK, Nnmt, Angptl8, Adam9, 3930401B19Rik, Trp53inp1, Serpina3n, Map3k1, Klf2, Bhmt, Lbp, Tiparp, Ptp4a1, Iigp1, St3gal4, Rnf103, Hnrnph2, Plin2, Scara5, Fkbp5,
Gadd45g, Ccn2, Epb41, Akap12, Gbp6, Actg1, Pim3, Thbd, GM3601, Btg2, Egr1, Hamp2, Socs2, Skil, Itih3, Parp16, Per1, Serpina3m, Saa3, Cebpb, Apobec1, Ctla2a, Rusc2, Nudt7, Ugcg,
Ugt2b37, Saa1, Ell, Retsat, Fos, Eif1a, Kdm2b, AIM1, Il6ra, Nat8f2, Ugt2b38, E2f8, Tnfrsf1a, Mat1a, Cox6b2, Lrrc8a, Gck, Gm13363, Dnajb9, Cap1, Ctsf, S100a8, Slc38a2, Col1a2, Steap4,
Cyp2c39, Saa2, Abca1, Ell2, Dstn, Slc17a2, Xlr3b, Ibtk, Tars1, Fgf1, Chka, Cxcl1, Usp18, Slc16a1, Il1r1, Map7d1, Errfi1, Sec14l4, Nrp1, Foxa3, Noazfp, Syt12, Hamp, Jun, Spp1,
Lysmd3, Slc25a47, Xdh, Alox5ap, Mt2, Apcs, Mgp, Ctsc, Tgm2, Dnajc12, Ctla2b, Oat, Eps15, Derl3, Ddit4, Saa4, Mocs1, Dusp1, Gpx3, Marco, Myd88, Krt19, Ccl6, Prox1, Nopchap1,
Il13ra1, B4galt1, Hmox1, Irf6, 1200015M12Rik, Tgm1, Avpr1a, Sap30, Cyp39a1, Tgtp1, Cyp4a10, Wsb1, Chac1, Nucb2, Lpin1, Ifrd1, Adamts1, Slc39a14, Hspd1, Socs3, Obp2a, Plac8, Hyi, Nop58, Pawr,
Cyp4a14, Papss1, Acot1, Atg16l1, Cebpd, Cemip2, Zfp386, Pnrc1, Gsn, Ifi47, Aass, Nfil3, Usp33, Heatr1, Timp1, Ung, Gm3579, Serpine1, Prtn3, BC023105, Prxl2b, Acot9, Rab30, Fabp5, Hmgn2-ps1,
St6gal1, Nampt, Atp2a2, Acnat2, Tat, Adat2, Fus, Osmr, Nrbp2, Nup210, Hipk3, Lcn2, Serpina3g, S100a6, Slc45a3, Hspa5, Gm19579, Ly6a, Snx17, Gpcpd1, Acox1, Csf2rb2, Pdgfc, Bcl3, B3galt1,
1200016E24RIK, S100a9, Cyp3a13, Cygb, Gja1, Gjb2, Igtp, Plin5, Cd14, Egfr, Plekha1, Cd24a, Col3a1, Bicc1, BC089597, F630007L15Rik, Fbxo31, Cbfb, Clpx, Nfkbiz, Herpud1, Cyp17a1, Serpina12, Rhob, Plscr1,
Rpap3, Jmjd1c, Slc7a2, Dmbt1, Crp, Serpina10, Ces1g, Clp1, Ccnl1, Arl2bp, Ier2, Glul, Litaf, Cfh, Sat1, Klf10, Sowahc, Cyp7b1, Slc41a1, Lyve1, Tacc2, St3gal5, C9orf72, Creb3l2, Rgs5, Ccnf,
Plk3, Lpgat1, A2m, Xlr4c, Cdkn1a, Skap2, Gdpd3, Fn1, Foxq1, Il17ra, Tmem184c, Abhd1, Inhbb, Slc41a2, Gnat1, Qpct, Eppk1, Slc30a5, Zfp36l1, Tstd1, Trim24, Ldha, Cyb561, Rcl1, Mt1,
Dennd2b, Grn, Junb, Gm4354, Onecut1, Ier3, Efna1, Hao1, Stat3, Bckdhb, D12Ertd123e, Sgms1, Zfp36, Crybb3, Scarb1, Ik, Fh1, Tlr2, H3f3b, Parp14, Helz2, Tirap, Susd6, Snx10, Gm7334,
Tifa, H2-Q7, Hnf4a, Irgm2, Ptpn1, Bnip3, Creld2, Tent5c, Gas6

Down-regulated or lower (290):
0610005C13Rik, 1810055G02Rik, 6430706D22Rik, Abcc2, Abcc3, Abcc6, Abcd2, Acss2, Acy3, Adh4, Adhfe1, Adra1b, Adss1, Agl, Ak2, Akr1b7, Akr1c14, Akr1d1, Alas1, Aldh1a7, Aldh8a1, Amd1, Ammecr1l, Amy1, Ank3,
Ankrd33b, Aox1, Aqp8, Arhgef10, Arpp19, Arsa, Aspa, Atraid, Avpi1, BC021614, Bcar3, Bdh1, Bid, Bik, Bkgd, Blvrb, Ca3, Ca5a, Ca8, Cavin2, Cbr1, Ccn4, Cdk18, Cers2, Ces1d,
Ces1f, Ces2a, Ces2c, Cfap20, Chac2, Chn2, Ciapin1, Cilk1, Cldn3, Clec2h, Clmb, Cnmd, Coq7, Ctsh, Cyb5b, Cyp1a2, Cyp26a1, Cyp2a5, Cyp2b10, Cyp2b9, Cyp2c37, Cyp2c50, Cyp2c54, Cyp2c55, Cyp2d13,
Cyp2d22, Cyp2g1, Cyp4b1, Cyp4f14, Cyp4f15, Cyp7a1, D18ERTD232E, Dapk2, Dbp, Dct, Dhcr7, Dhfr, Dhrs7, Dio1, Dnmbp, Dusp6, Echdc2, Eepd1, Ehd3, Elovl2, Elovl3, Entpd5, Epb41l5, Ephx1, Ethe1,
Fabp2, Fads1, Fads2, Fam20c, Fbxo21, Fcgr2b, Fdps, Fdx1, Fgfrl1, Fhit, Fmo5, Foxa1, Frg1, Fzd8, G0s2, G6pc1, Gadd45b, Gas1, Gas2, Gatm, Gclc, Gdf15, Glo1, Gm2a, Gm8615,
Gmnn, Gna14, Gprc5c, Gpx4, Grb7, Gsta1, Gsta2, Gsta3, Gsta4, Gstm1, Gstm2, Gstm3, Gstm4, Gstm6, Gstt1, Gstt2, Gstt3, Gypc, H2ac23, Hacd1, Hes6, Hint3, Hjurp, Hmgcs1, Hpgd,
Hsd17b12, Hsd3b3, Hsd3b5, Hsd3b6, Idh2, Ifrd2, Igfbp2, Igfbp3, Igsf5, Inmt, Irs1, Katna1, Kcnk5, Kdr, Keg1, Lect2, Lipa, Lpcat3, Lpl, Lratd1, Lsm10, Lsm14b, Mad1l1, Mcrip2, Meig1,
Mettl27, Mrc1, Mrnip, Mrpl14, Mrps28, Msmo1, N4bp2l1, Naglu, Ndufs5, Nedd9, Nipsnap1, Npc1, Nqo2, Nr1d1, Nr1i3, Nr2f2, Nsdhl, Oit3, Ormdl1, Osgep, Oxld1, P2rx4, Papss2, Pctp, Pde4b,
Pde9a, Pgap2, Pla2g12a, Pla2g6, Pmvk, Ppara, Prune1, Pth1r, Ptprb, Ptprf, Pts, Raet1a, Rarb, Rasal2, Rbp1, Rdh11, Rdh16, Reln, Rpl22l1, Rps9, Samd8, Scd1, Selenbp1, Selenoh, Sema4g,
Serpina6, Setd4, Sgk2, Sgpl1, Siva1, Slc13a2, Slc15a4, Slc16a7, Slc22a1, Slc23a1, Slc23a2, Slc25a23, Slc25a37, Slc25a42, Slc26a1, Slc29a1, Slc2a2, Slc39a11, Slc40a1, Slc46a3, Slc47a1, Slc6a13, Slco1a4, Smad6, Smpd2,
Snhg6, Acat2, Spast, Spsb4, Stab2, Stard4, Stbd1, Stmn1, Sult1c2, Sult1e1, Tbcel, Tcea3, Tgds, Thnsl2, Timm8a1, Timmdc1, Tk1, Tkt, Tlr5, Tm7sf2, Tmem150a, Tmem267, Tmem53, Tmem9, Tmem97,
Tmtc4, Tnfaip2, Tnfaip8l1, Tpmt, Tprkb, Trib3, Tsku, Tspan7, Ugt2b1, Ugt2b34, Upp2, Vps37b, Ybx3, Zbtb11os1, Zfyve21
